Organism: Homo sapiens
Source: Enrichr library HDSigDB Human 2021
Set type: gene signatures collected for Huntington's disease research
Resource: https://www.hdinhd.org/

Genes (15):
APOL1, APOL2, APOL3, APOL4, CALHM1, ERICH5, H2AC4, H2AC8, KCTD19, LEP, LGALS4, OR2AG1, OR2AG2, PIN1, RFX6

Gene list: Differentially Expressed Genes In Striatum Of Pin1 KO HdhQ7 Mice GSE64478
Study: GSE64478
